Organism: Homo sapiens
Source: Harmonizome dataset Tahoe Therapeutics Tahoe 100M Perturbation Atlas
Set type: drug perturbation
Association: gene-drug perturbation associations by differential expression of gene following drug perturbation
Measurement: gene expression by RNA-seq

Increased expression (100):
- VEGFA (vascular endothelial growth factor A)
- SLC12A2 (solute carrier family 12 member 2)
- MUC6 (mucin 6, oligomeric mucus/gel-forming (gene/pseudogene))
- FTL (ferritin light chain)
- B2M (beta-2-microglobulin)
- TNS4 (tensin 4)
- RPS6 (ribosomal protein S6)
- DSPP (dentin sialophosphoprotein)
- RPS19 (ribosomal protein S19)
- CEACAM5 (CEA cell adhesion molecule 5)
- MT2A (metallothionein 2A)
- KRT18 (keratin 18)
- PTMA (prothymosin alpha)
- RPL35A (ribosomal protein L35a)
- EEF2 (eukaryotic translation elongation factor 2)
- HSP90AB1 (heat shock protein 90 alpha family class B member 1)
- EIF1 (eukaryotic translation initiation factor 1)
- PTEN (phosphatase and tensin homolog)
- KTN1 (kinectin 1)
- POTEF (POTE ankyrin domain family member F)
- MUC5AC (mucin 5AC, oligomeric mucus/gel-forming)
- AREG (amphiregulin)
- S100A6 (S100 calcium binding protein A6)
- ATP1B1 (ATPase Na+/K+ transporting subunit beta 1)
- LDHA (lactate dehydrogenase A)
- RPLP0 (ribosomal protein lateral stalk subunit P0)
- KRT8 (keratin 8)
- FOS (Fos proto-oncogene, AP-1 transcription factor subunit)
- PABPC1 (poly(A) binding protein cytoplasmic 1)
- MLEC (malectin)
- MT1X (metallothionein 1X)
- ABHD2 (abhydrolase domain containing 2, acylglycerol lipase)
- ANXA11 (annexin A11)
- TMF1 (TATA element modulatory factor 1)
- ITPR2 (inositol 1,4,5-trisphosphate receptor type 2)
- P4HA1 (prolyl 4-hydroxylase subunit alpha 1)
- TPM4 (tropomyosin 4)
- ELF3 (E74 like ETS transcription factor 3)
- DDIT4 (DNA damage inducible transcript 4)
- RPS3 (ribosomal protein S3)
- RPS12 (ribosomal protein S12)
- TSC22D1 (TSC22 domain family member 1)
- EIF3A (eukaryotic translation initiation factor 3 subunit A)
- PKM (pyruvate kinase M1/2)
- RPS13 (ribosomal protein S13)
- N4BP2L2 (NEDD4 binding protein 2 like 2)
- EEF1G (eukaryotic translation elongation factor 1 gamma)
- BMP4 (bone morphogenetic protein 4)
- RPL31 (ribosomal protein L31)
- TPI1 (triosephosphate isomerase 1)
- HNRNPA1 (heterogeneous nuclear ribonucleoprotein A1)
- MT1E (metallothionein 1E)
- OAZ1 (ornithine decarboxylase antizyme 1)
- TPM3 (tropomyosin 3)
- ENO1 (enolase 1)
- RPL36A (ribosomal protein L36a)
- S100A14 (S100 calcium binding protein A14)
- PFN1 (profilin 1)
- S100A9 (S100 calcium binding protein A9)
- SOX9 (SRY-box transcription factor 9)
- CD9 (CD9 molecule)
- APLP2 (amyloid beta precursor like protein 2)
- EGR1 (early growth response 1)
- RPL15 (ribosomal protein L15)
- PCM1 (pericentriolar material 1)
- LOC102724023 (glutamine amidotransferase class 1 domain containing 3B)
- RPL23 (ribosomal protein L23)
- VIM (vimentin)
- RPL8 (ribosomal protein L8)
- RPL7A (ribosomal protein L7a)
- KLF3 (KLF transcription factor 3)
- GOLGB1 (golgin B1)
- NKD1 (NKD inhibitor of Wnt signaling pathway 1)
- RPS14 (ribosomal protein S14)
- FTH1 (ferritin heavy chain 1)
- CALM2 (calmodulin 2)
- COX4I1 (cytochrome c oxidase subunit 4I1)
- RPS27 (ribosomal protein S27)
- RPL19 (ribosomal protein L19)
- SET (SET nuclear proto-oncogene)
- SFTPA2 (surfactant protein A2)
- CLDN4 (claudin 4)
- PRDX2 (peroxiredoxin 2)
- PSMA7 (proteasome 20S subunit alpha 7)
- RPS16 (ribosomal protein S16)
- IFI27 (interferon alpha inducible protein 27)
- ANAPC16 (anaphase promoting complex subunit 16)
- RPL12 (ribosomal protein L12)
- RPS8 (ribosomal protein S8)
- RPL7 (ribosomal protein L7)
- CCPG1 (cell cycle progression 1)
- ISG15 (ISG15 ubiquitin like modifier)
- TMEM45B (transmembrane protein 45B)
- UBC (ubiquitin C)
- ACBD3 (acyl-CoA binding domain containing 3)
- LSM14A (LSM14A mRNA processing body assembly factor)
- CADPS (calcium dependent secretion activator)
- HLA-A (major histocompatibility complex, class I, A)
- CLDN7 (claudin 7)
- MCFD2 (multiple coagulation factor deficiency 2, ER cargo receptor complex subunit)

Decreased expression (100):
- HSPA5 (heat shock protein family A (Hsp70) member 5)
- NPSR1 (neuropeptide S receptor 1)
- HSP90B1 (heat shock protein 90 beta family member 1)
- FLNB (filamin B)
- MDM2 (MDM2 proto-oncogene)
- VCL (vinculin)
- CD55 (CD55 molecule (Cromer blood group))
- AGAP1 (ArfGAP with GTPase domain, ankyrin repeat and PH domain 1)
- KLF5 (KLF transcription factor 5)
- GMDS (GDP-mannose 4,6-dehydratase)
- EPS8 (EGFR pathway substrate 8, signaling adaptor)
- GREB1L (GREB1 like retinoic acid receptor coactivator)
- AHNAK (AHNAK nucleoprotein)
- KDM3A (lysine demethylase 3A)
- ARHGAP32 (Rho GTPase activating protein 32)
- PTPRK (protein tyrosine phosphatase receptor type K)
- SPTBN1 (spectrin beta, non-erythrocytic 1)
- PUM2 (pumilio RNA binding family member 2)
- APBB2 (amyloid beta precursor protein binding family B member 2)
- NALF1 (NALCN channel auxiliary factor 1)
- EXT1 (exostosin glycosyltransferase 1)
- GRIN2B (glutamate ionotropic receptor NMDA type subunit 2B)
- RAB1A (RAB1A, member RAS oncogene family)
- PDLIM5 (PDZ and LIM domain 5)
- SLCO1B3 (solute carrier organic anion transporter family member 1B3)
- ANTXR2 (ANTXR cell adhesion molecule 2)
- ANXA2 (annexin A2)
- PPP2R2A (protein phosphatase 2 regulatory subunit Balpha)
- MED13L (mediator complex subunit 13L)
- GAPDH (glyceraldehyde-3-phosphate dehydrogenase)
- NCOR1 (nuclear receptor corepressor 1)
- FAT1 (FAT atypical cadherin 1)
- FBXW7 (F-box and WD repeat domain containing 7)
- MBNL2 (muscleblind like splicing regulator 2)
- LMO7 (LIM domain 7)
- WAC (WW domain containing adaptor with coiled-coil)
- ZFAND3 (zinc finger AN1-type containing 3)
- SEC31A (SEC31 homolog A, COPII component)
- H1-0 (H1.0 linker histone)
- FRMD5 (FERM domain containing 5)
- PARD3 (par-3 family cell polarity regulator)
- POF1B (POF1B actin binding protein)
- RBM39 (RNA binding motif protein 39)
- SLC35F3 (solute carrier family 35 member F3)
- ACTG1 (actin gamma 1)
- MBNL1 (muscleblind like splicing regulator 1)
- ALCAM (activated leukocyte cell adhesion molecule)
- LAMA4 (laminin subunit alpha 4)
- MACF1 (microtubule actin crosslinking factor 1)
- USP53 (ubiquitin specific peptidase 53)
- TNFRSF10B (TNF receptor superfamily member 10b)
- GNAQ (G protein subunit alpha q)
- MED13 (mediator complex subunit 13)
- LRCH1 (leucine rich repeats and calponin homology domain containing 1)
- AP3B1 (adaptor related protein complex 3 subunit beta 1)
- TFG (trafficking from ER to golgi regulator)
- ACTN4 (actinin alpha 4)
- IFRD1 (interferon related developmental regulator 1)
- RRBP1 (ribosome binding protein 1)
- CLTC (clathrin heavy chain)
- SLCO1B3-SLCO1B7 (SLCO1B3-SLCO1B7 readthrough)
- ATP2B1 (ATPase plasma membrane Ca2+ transporting 1)
- PTPRB (protein tyrosine phosphatase receptor type B)
- SLC7A11 (solute carrier family 7 member 11)
- PSD3 (pleckstrin and Sec7 domain containing 3)
- SLC38A2 (solute carrier family 38 member 2)
- ECT2 (epithelial cell transforming 2)
- MBD5 (methyl-CpG binding domain protein 5)
- ZSWIM6 (zinc finger SWIM-type containing 6)
- ARIH1 (ariadne RBR E3 ubiquitin protein ligase 1)
- ARHGAP6 (Rho GTPase activating protein 6)
- PPP6R3 (protein phosphatase 6 regulatory subunit 3)
- MYO1D (myosin ID)
- RAP1B (RAP1B, member of RAS oncogene family)
- KITLG (KIT ligand)
- DLGAP1 (DLG associated protein 1)
- TBC1D22A (TBC1 domain family member 22A)
- NDRG1 (N-myc downstream regulated 1)
- DENND1A (DENN domain containing 1A)
- PSME4 (proteasome activator subunit 4)
- TRIO (trio Rho guanine nucleotide exchange factor)
- SERINC5 (serine incorporator 5)
- MORF4L2 (mortality factor 4 like 2)
- DNAJC3 (DnaJ heat shock protein family (Hsp40) member C3)
- EMP1 (epithelial membrane protein 1)
- ZMYM2 (zinc finger MYM-type containing 2)
- IARS1 (isoleucyl-tRNA synthetase 1)
- ATP8A1 (ATPase phospholipid transporting 8A1)
- EFNB2 (ephrin B2)
- CNOT2 (CCR4-NOT transcription complex subunit 2)
- SBF2 (SET binding factor 2)
- ANXA1 (annexin A1)
- COG5 (component of oligomeric golgi complex 5)
- EWSR1 (EWS RNA binding protein 1)
- AGR2 (anterior gradient 2, protein disulphide isomerase family member)
- PGK1 (phosphoglycerate kinase 1)
- TBL1XR1 (TBL1X/Y related 1)
- LPP (LIM domain containing preferred translocation partner in lipoma)
- ARHGAP21 (Rho GTPase activating protein 21)
- SERPINB5 (serpin family B member 5)

Gene set: Vitamin K4_LS 180
Vitamin K4 perturbation in LS 180 cell line (Tahoe Therapeutics)
